# MGS1206 Murine age8wk gastroc casting immobilized d2 v contralateral control GSE25908

Organism: Mus musculus
Source: Enrichr library SysMyo Muscle Gene Sets
Set type: genes differentially expressed in disease samples or models against controls
Resource: http://sys-myo.rhcloud.com/

Down-regulated or lower (171):
Fkrp, Atp1b4, Tgfb1i1, Enah, Bag2, Ankrd2, Csrp3, BC023829, Nab2, Bcl2l13, Asb12, Mlxipl, Ggcx, Paqr9, Trim35, Gpr153, Cib2, P4ha2, Cnih4, Mypop, Lman2l, Rala, Dtna, Spsb4, Abhd18,
Cdc37l1, Dhcr7, Mrpl34, Sacs, Atf5, Col15a1, E2f6, Hspa1a, Srf, Irf2bp2, Dusp8, Fkbp4, Mrpl19, BC003965, Trak1, Ruvbl2, Spast, Dapp1, Mpdz, Ubiad1, Zbtb47, Tppp, Ric8b, Rtn4ip1, Yipf7,
Pdcd2l, Klf7, Myh10, Dnajc27, Tubb2a, Pdlim1, Ppp4r2, Mettl23, Ttc9, Hus1, Anxa2, Emg1, Angptl6, Rmdn1, Ndufaf4, Spr, Rcan2, Tfrc, Ugdh, Slc25a23, Dnajb4, Lman1, Adam17, Popdc2, Golm1,
Cox19, Smtnl1, Msl3, Zfp770, Mettl5, Hspa1l, Dct, Actn2, Serpinh1, Jph2, Slc66a2, Rbm38, Tceal8, Mkks, Smurf2, Nus1, Slc9a2, Esrrg, Ret, Dcakd, C2cd2, Myoz2, Mex3c, Casq2, Map3k4,
Cd99l2, Cdc42ep2, Ablim1, Wdr1, Tecta, Hccs, Tceal9, Inpp4b, Bdh1, Polr2m, Bloc1s5, Eef1e1, Thbd, Dnaja4, Homer1, Tpm4, Clic4, Snx3, Ckap4, Polk, Map2k6, Picalm, Slc16a6, Kbtbd13, Dcun1d2,
Plod3, Atp1b2, Capn3, Wfs1, Pofut2, Socs7, Anxa3, Cryab, Hikeshi, Mtf2, Timm21, Homer2, Zfp493, Psmg1, H2bc6, Xpo1, Heatr5a, Chid1, Dagla, Hsf1, Khdrbs3, Ptpn21, Zfp180, Ccng1, Emilin2,
2310065F04Rik, Trappc13, Ptgr2, Sec61a2, Adamtsl5, Mmaa, St3gal5, Nherf2, Rpn2, Cnn2, Meox1, Acot13, Rab15, Slc6a8, Efr3b, Ube2v2, Laptm4b, Nudt4, P4ha1, Tinagl1, Tagln2

Study: GSE25908
